Organism: Homo sapiens
Source: Harmonizome dataset CMAP Signatures of Differentially Expressed Genes for Small Molecules
Set type: small molecule perturbation
Association: gene-small molecule associations by differential expression of gene following small molecule perturbation
Measurement: gene expression by microarray

Increased expression (98):
TMED2, CPA4, GPR143, VPS13B, ATP6V1C1, STK16, PTPN11, CLDN1, DEDD, RRN3P1, ZSWIM1, RAB6A, ARHGAP1, ZNF76, EIF4EBP2, EPB41L4B, MED20, HCAR3, RARG, TAF9B, GSPT1, EMC1, CFAP69, RAD23B, HERC3,
GTF2I, FGF22, NFKBIB, CASP2, DICER1, SPTBN1, PIN4, WDTC1, MCL1, LMAN1, THBS1, SIRT5, SNX13, ZFP36L2, TLR5, DAZAP2, PVR, SCD, MTMR1, HGF, CYTH1, PRKCI, TBL1XR1, AKR1C1, STAT2,
IKBKE, KITLG, ING1, NDRG2, LAMP1, BMP8B, ZER1, EHD1, TFF2, AP2S1, CRKL, PCNX1, XIAP, SKP2, TBC1D5, PTPN21, DHRS2, CAMK1, SPINK4, PHTF2, IKBKB, CNTN1, S100A8, GNAS, ADAM17,
MDM4, MDM2, LLGL1, DDX3X, VIPR1, CALU, METTL16, SLC24A1, NR2F1, SNCG, SEMA3B, TYRP1, PLD2, MAPK13, CDH1, PPP2R1B, WSB1, KLHL25, HIPK3, SMAD3, DCAF15, ATRX, LPIN1

Decreased expression (99):
A4GALT, ACAD10, ADTRP, ARMC6, ARRB1, B9D2, C1orf105, C1orf159, C8ORF60, CBX4, CDHR2, CEP97, CFD, CGREF1, CIDEB, CMKLR2, CNGB3, CPEB3, CUL9, DCP1A, DGCR11, DNM1, DUSP8, EHHADH, EN2,
FAM120C, FAM131A, FBXL15, FGL1, FZD4, GADD45G, GCHFR, GNB1L, GPRIN2, HDAC11, IL15RA, IL22, INO80D, ITGA10, KANSL1L, KIAA0319L, LHX6, LRP3, LRRC20, LRRC61, MAGI1, MALL, MFSD11, MMP15, MRM1,
MRPL52, MSI1, MYOZ3, N4BP3, NFE2L3, NHERF2, NPR3, NT5DC3, NUDT18, PCDHA9, PIP5K1C, POPDC3, PPP1R9A, PRPH, PRSS16, PTPN14, RAB3A, RASSF8, RFNG, RFPL1S, RGS2, RNF122, S100A9, SAMHD1, SAYSD1,
SCAI, SCN1B, SGCG, SGTA, SKI, SLC12A9, SLC35C1, SLC47A1, SNAPC2, SPATA2L, ST3GAL5, SYCP2, TH, TM7SF3, TMEM45A, TRPM4, TUBA4B, UPK3B, USP19, VPS33A, WDR25, ZDHHC18, ZNF747, ZNF862

Set: dicloxacillin-5012
